# GSE158834 12 V 5 PALMITIC ACID HUMAN

Organism: Homo sapiens
Source: Enrichr library RummaGEO DrugPerturbations 2025
Set type: genes differentially expressed after treatment with a drug or compound
Resource: https://rummageo.com/

Up-regulated or higher (948):
KIF3B CTIF CASK BUB1B CPEB2 EIF5B CDK14 SPCS2 LTN1 EPM2AIP1 PDE11A FAM168A KDM5B HBS1L CORIN CAP1 HPS3 DHX8 BTN2A2 HBA1 PDZD8 ARID3A ZNF701 ITCH ARHGAP40
PHF8 WWTR1 MIER3 RBM20 SSH2 CLTC SEC16A GTF3C4 NR3C1 UBA3 ZCCHC2 FBXL17 HAUS1 HSPA14 ABLIM1 MRTFB GNAL PHLPP1 RAPGEF2 BUB1 TARDBP SPAG9 EDIL3 CEP350 ZBTB43
CTNNBIP1 EDNRA OAT EMILIN2 ARID1B ARFGEF1 SAMD1 PROS1 MCM3AP MLLT6 NEDD4L ZNF700 HERC4 NDST1 MECOM ATOSA ZNF761 PIGU RRAGD CAMK2N1 STARD9 FEZF2 SNX30 CAMSAP1 RAB27A
VEZF1 MTMR1 SNX2 ZNF85 MED12L TANC1 PIGN RBBP6 HOMER1 LITAF SPAG1 SERPINB9 MTM1 TNIK RFX5 NMT2 AAK1 ARHGEF16 SLC46A3 MTOR SAMD4B OCLN RPRD1A MAGEH1 SANBR
ATP6V1H EPCAM TRIM38 KPNA3 RAB29 ZHX1 ARHGAP17 HECA TNK2 ITPR2 METAP1 ADGRB3 RBPMS2 SRPK2 E2F2 HDAC5 ANKRD17 ZFP36L2 RTTN UBL3 USP32 PUDP PSME4 ARHGEF5 ACBD5
NHSL3 GMIP FAM120A WLS PM20D1 GAPVD1 SFMBT1 PELI1 ZNF254 CSGALNACT2 ETF1 GAN SUPT20H DOK3 JPH3 GGH DGKD SYTL5 CHMP1B KCMF1 ZSCAN29 ARHGEF7 UBE2R2 SLC2A12 RHOBTB3
CEP104 CEBPD TATDN2 LRRK1 SMARCC1 CCDC149 ZNF100 UBA2 LMX1B AP5B1 ZRANB1 SUSD4 ZNF358 ID3 RNF6 BBS9 LRP2 LASP1 RAI1 KIF5C ABHD3 HERC1 ZNF334 GFI1 KLF16
ITGA5 SAMHD1 ARCN1 DIAPH3 KIFBP STAU2 PRKCA CLIP1 FOXP2 SYNJ1 ELF4 INPP5F SLK CENPQ SETD2 TRAPPC8 ZNF671 STK24 RBM47 MAP4K3 FST ROCK1 NRP1 BLTP2 CDKL2
CADPS2 PPP2R2D FZD6 STRBP SALL3 GOLGA2 RALGAPA2 PMP22 TSHZ1 TAPBP RIC1 SWAP70 MIA3 STIM2 SNRK BIRC6 AKAP13 PSTPIP2 PXDN SLC1A1 PGR BASP1 TLN1 SLC2A3 BCORL1
AFTPH MARK2 CTSV CDH10 MLLT1 ADGRE5 ANO6 THRB CBL AGO2 SNX25 GOLPH3 NCAM1 INPP4B GTF3C1 ZNF609 CLPX MTRF1L ASAP2 PRPF38B ITPRID2 ABCC1 PSME3 ITSN1 RPRM
ARF4 CTBP2 MGAT4A PHF13 MELK RHPN2 ZNF41 ZNF28 CEP43 OAZ2 ZNF570 ZNF592 TLK2 HIP1 ARHGEF28 SALL1 SPART MAPK9 SPSB4 LATS1 ITGA1 UBE2Q1 INTS6 ACSL1 VANGL2
DOCK4 C2CD4C RBAK-RBAKDN CRIM1 GJB7 CLSTN1 RANBP9 RGPD1 ST6GAL1 ID4 ATP6V1C1 SKAP2 DCAF16 MGARP C2CD2L DOCK3 BAIAP2L1 PPP2R5D KLRG2 CTNND2 RBP7 STIM1 CHN1 COL12A1 DLG1
PARP4 COA7 LNX1 MMP1 UBR5 LXN QPCT VGLL2 RIMS2 TP53INP2 PRRG4 IFIH1 STXBP5 RAP1GDS1 AFAP1 FIRRM ZNF93 CA2 ERCC6L2 LHX4 WDR76 TRIM37 WIZ PAIP2 NSD2
SKIL PRDM2 QRSL1 ERRFI1 WDR7 TRIM25 CUL3 PPP1R9B MYH14 SOCS6 SMC4 KARS1 CARD6 DUSP8 ATN1 NAALAD2 BEND7 KHSRP DTNA RGL2 CNOT1 MFN1 ACTR3 ADAMTSL5 SLC45A3
PIK3CA ECD APAF1 CREB1 TRAF6 AKNA RFFL PICALM ZNF429 ZNF813 SLC39A8 SGPP2 ZWILCH TCOF1 ARK2N SMAD6 GTF2IRD1 ZNF236 VTI1A TMEM126B AGAP1 NUAK1 KDM3B FOXF2 MAVS
PHF21A SLC45A2 KLHL5 CAPRIN1 NDST4 SLC9D1 ACO1 BATF3 ENAH PTPN14 UBE4B LSM14A CUL2 CC2D2A SLC39A6 STAT5B EIF4G3 RXRA ZFHX4 CCDC120 CSNK2A2 PALM PITPNM1 CWC22 USP7
TMEM245 SLITRK5 SMIM44 ZNF318 PPP1R12B HLA-DQB2 TGM2 GDPD1 SRC ERC1 ZNF563 SHOX2 CFAP20DC SMAD7 SLC25A32 ZNF768 OSTN SBF2 SOWAHB MSL3 NFATC4 FAM219A TNFAIP1 ENTREP2 ZMYM2
BAHD1 MAPKAP1 TRAPPC10 AGAP2 FAM117B EYA4 KIRREL1 VAMP7 TPM4 ATP7B INTS13 GUCY1B1 NPTX1 TFCP2L1 TMBIM1 MPZL1 SLC9A7 NUP160 CEP15 CNNM2 SPTBN1 MBOAT2 RAP2A KIF1B UIMC1
AHCTF1 TM9SF3 GTF2E2 SEPTIN3 BEX2 ZNF726 TRIM6-TRIM34 RELT ETV5 PCYT1A CRLF3 ZNF81 DENND4C FBXW11 TUBGCP3 RAPGEF1 SUMO1 ASXL3 DNAJC18 ANKRD11 SQOR BAZ2A LHFPL2 FBH1 ESCO1
SLIT2 ZNF433 ELOF1 TDRD7 NFATC1 NOL8 GJD3 ANXA11 FAIM MARK4 PXMP4 MMADHC ZNF703 DNMT1 GATAD2B ATAD2 PRKD3 LRRFIP1 INPPL1 NPEPPS WASF3 PRDM16 ZBTB2 GSPT1 KLHL13
NCBP1 TAF4B TUBGCP4 AGFG1 BCAN SPRED2 SLAIN1 CHUK FAM13B HIVEP2 USP8 REPS2 YTHDC2 RAD23B ZNF43 ZMYM5 PDS5A PTPN9 RBM33 ENKD1 CUEDC1 KMT2E ZFAND6 COX11 CHKA
STRN ANKRD50 GSE1 PRR14 LRP12 TEX2 RAPH1 KIF13A HID1 GLIS3 BPTF ABCB1 RAD18 MYO5A CCT8 SHTN1 YOD1 MPZ STX3 PARD3 IGF2BP2 HLTF ANXA5 ATG13 ZNF730
RAD54L2 UPF2 SNX33 PRPS2 MAP4 GFOD1 LAMP2 MORF4L2 EDA LRCH1 MORC3 ZDHHC9 BAZ2B SEC24B PPP2R2C DPP8 SCRN1 AKIRIN1 ZMYM3 LRP10 LYN MAMLD1 ACTR2 ENOX1 STOM
NEO1 USP28 FNBP1 ADGRL3 BBX KIAA0513 GOLGB1 PCDHA10 MINAR1 SOCS5 SMURF2 TFPI MSANTD3 FBRS KATNAL1 ITGAV YIPF6 BRINP3 ADCY9 MAP7 PTPN12 ZNF516 ZNF24 TFAP2A E2F3
NKRF PCGF3 LAMA4 AKAP12 CTNNA1 DDX46 RERE RIPOR1 MYCBP2 ARHGAP21 MTDH CLCN4 OAS3 MYO1D FHL2 LHB CSRNP3 MAFG COPB2 NEK3 WIPF2 NCOR2 DUSP6 SMAD2 NCAPD3
UTRN TOP1 DOK6 MXI1 NDUFAF7 HEY1 ABHD15 CDC50A SYT12 SGO1 PAPSS2 B3GNT3 UBE2J1 ZNF808 SFT2D1 HEG1 LRBA MALT1 AMOTL2 PDCD10 PDE5A VPS26C PRR36 PCNT MCU
RBM15 OXR1 NIPA1 ATXN1L ILRUN ECT2 TP73 MROH1 MYCL MECP2 ZFHX3 RNASEH2A AP2B1 ZNF888 TFE3 CARMIL1 ZNF652 CDS2 FA2H JAZF1 NCOA3 TP53BP2 CAV1 HNRNPR GOLGA4
HYCC2 KDM4B SLC27A2 NPC1 EXOC6B ZNF595 ID2 MPZL2 TGFA DCDC2 PROCR RAB5A INTS8 AFAP1L1 TRO ZNF331 MCTP2 SUZ12 NF1 RAI14 PABPC4L SCML2 PDLIM5 B2M TGOLN2
PTPN11 DVL1 QRFPR PDE3B GPATCH8 IQSEC1 ZFP91 DNAJC15 PLAC1 MMGT1 WNK3 CASZ1 NACC2 RFX6 RAB7A MRPS10 ADAMTS1 USF3 TANK SNX4 TNPO1 KIF16B ZIK1 TMEM132E USP34
ZBTB7B NUP205 CHD7 SPIRE1 ABL2 REPS1 HOMER2 NDRG3 TES NCAPG2 SPSB1 ATP11A MSI2 STK4 ZSWIM4 SMARCA1 ID1 FAM171A1 TBC1D1 DONSON RNF169 TANC2 RASGRF2 ITPR3 ADAM10
RB1CC1 RNF213 STX7 PTPN3 COL4A4 HOOK3 RMC1 KIDINS220 MTMR6 NBR1 EPB41L2 RAI2 MDGA2 NUP155 TCF7 CASP3 GMPS EPHA2 SENP2 KDM4C ABCC4 TRIO SF3B1 NSMCE2 ATP11C
SAR1B PHF2 NOMO2 KIAA1958 MYEF2 ZNF106 DOCK9 BMPR2 SHROOM2 GLRX3 MPP7 CMIP SAMD9 PLS1 TXNDC9 BOD1L1 PKP4 SEPTIN2 FAM168B WWC3 ARL15 ARHGAP32 SLC31A1 SMC3 LNX2
ERBB4 LGR4 CREBBP ASF1A SOCS4 GLCCI1 ELL3 DROSHA MAP1LC3A CD9 ARHGEF12 SLC6A4 EFR3A DZIP1 SFXN1 DSG2 ERAP2 SLTM R3HDM1 CCDC50 RAP1GAP2 PTK2 TOX4 ZNF629 ZMPSTE24
FOXO1 SLC19A1 CELSR3 GATA2 FBXO8 TAB2 YES1 GK ZNF91 FAM111B NDUFAF2 FAF2 PEAK1 SHROOM3 TFRC SORT1 OPTN MBD5 WAC UBN1 ADNP2 STAT3 TAB3 HDGF DBNDD2
COMMD3-BMI1 LUZP1 CABLES1 TPX2 ZYX CA8 ZNF493 ATP8B2 NRIP1 GNL2 BEND4 USP12 USB1 TPD52L1 KIAA0319 CLEC16A ITSN2 ALPK1 TET3 LONP2 OVOL2 CCNI HDLBP CASP8 SPOCK3
HELZ SLC25A12 GPR161 CYTH1 ANKRD27 MTSS2 DYM RNMT IGF1R ALG11 RALB ZNF518B CHPF2 KRT222 CCDC32 MFAP2 GATA6 PHTF1 MSL1 PDE4A SCD5 SH3RF1 CORO2B DIAPH1 RAPGEF6
DDHD2 VCPIP1 H1-2 EMSY TOPBP1 VMA21 TRIM5 CUX1 CCDC22 FOXP4 CCDC69 SEC24A MCC DPEP2 GSK3B FNIP1 BMPR1A NECTIN3 NECTIN2 SLC17A5 GART KLF12 MARCHF5 TBX1 KLHL14
RREB1 SNX3 PIK3R4 VLDLR CXXC5 PARP14 SLC16A2 BSPRY CCSER1 SMAD9 CD24 ZNF275 TSC22D4 PLEKHG2 MRPL50 NDFIP2 GLT8D2 YWHAB PALLD APBB1 GOLIM4 PPP1R26 HERC3

Down-regulated or lower (845):
TMEM134, CLYBL, SORCS1, SH2D4A, TENM3, C20orf204, MYD88, HOXC12, PAFAH1B1, ADSL, OARD1, TTF2, DVL2, CPT2, SCARF2, PTPRZ1, PCYOX1L, RCCD1, SPATA7, KIF26B, GAPDH, EIF4B, TCTN1, SMTNL2, HMGCLL1,
OVCA2, ZNF784, MYBBP1A, ATXN7L3B, SLC25A37, TRIAP1, METTL1, PARM1, ENDOD1, TOX3, FABP5, FERMT1, WARS1, ZNF783, LOXL3, TP53, CDCA3, RSRP1, SNAP25, TMEM106C, ALDH9A1, SPARC, TMSB4X, BTBD6, DOCK5,
ZNF596, RPL26, PLK2, TMEM97, PPP3CC, IQCC, MTG1, ZRSR2, ZNF286A, MLH3, CTDNEP1, RYR1, DPYSL2, TOX, TTC19, BCL7A, SLC16A9, SFXN2, ACOT2, HSPA8, YARS1, MTURN, TCN2, METTL3, ANGEL2,
DDX24, MARVELD1, ZNF76, XBP1, PYCR2, CDH24, VRK1, RIOX2, SYCE3, PRRX1, HMGN2, ZSWIM7, RGS2, CBY1, UXT, SLC47A1, PRTFDC1, TNKS, TOM1L2, HSPA1L, KCNAB3, METAP1, EIF1AX, GUCD1, HNRNPA1,
SLC39A10, NR2C2AP, MAT2A, PNPO, ZNF140, TIMELESS, CSPG5, PHF5A, IDH2, IFITM1, MSH5, FXYD6-FXYD2, MEOX2, ALDH3A2, DGCR8, PTP4A3, MOAP1, ENPP2, VPS37A, CINP, ENTPD4, ZNF141, ELAC2, SORBS1, EARS2,
PPIL2, WARS2, SRSF10, PCYT2, SPATA45, PABPN1, CYB5D1, DDR2, HNRNPH1, NPTXR, COX20, ATPAF2, MACROD1, ALDH16A1, PANX2, HGSNAT, MAP2K4, C10orf143, PACSIN2, ADGRA2, EIF4A1, MGST1, DNLZ, CA5B, ASAH1,
RDH5, RAD52, PARP2, RNF183, ABR, LANCL2, CHMP4B, KIAA0753, PRPF8, SDC3, PIGL, STX16, LRRC41, MRPL24, TIMP3, EBF2, ADPRS, ISCU, ZNF18, FAM161B, NEIL2, TWIST2, LGMN, ANKFY1, ANKRD24,
GEMIN2, EWSR1, APEX1, CZIB, TFCP2, VPS45, ENTPD5, POLR3B, OTUB2, SLC39A14, CHCHD4, R3HDM2, PPP1R3B, CERS6, GLOD4, IFRD1, CLBA1, SLC6A8, GPT2, TNFRSF10D, HMGB2, SIX1, ERG28, KICS2, OS9,
RBM10, MMAA, RPL22L1, SART3, LZTS1, PLXNB2, KLHL22, CHD3, RGS3, CERCAM, PXMP2, TCEA2, SUMF2, VPS53, FBLN5, DGCR6L, NDEL1, GDAP1L1, UNC13A, MMP14, TNNC1, SFRP1, NTN1, PYCR3, DHCR24,
ASNS, UCP2, LRRC8D, PDGFRL, TCTN2, REEP4, TSTD1, MSMB, CA12, KCNJ8, MSMO1, TRIM16, ARHGAP44, ALDH2, NOM1, TXNIP, PCDH17, ERLIN2, C1D, SDC2, BTG2, ZNF691, BCAT1, CYB5R3, ADGRG2,
ADM2, GSTZ1, VPS35L, DCAF4, SMARCB1, SORBS3, FN1, TENM4, DHX33, TIGAR, RAB36, SLC25A3, NDRG1, CCAR2, RTN1, MDK, HMGCS1, SUPT16H, SLC25A1, MTERF2, XRCC6, PFAS, HPS4, IMMP2L, LONRF1,
OBSCN, PGAP3, ACADS, SRSF6, EPN2, YBX3, TSR1, GAS6, FBXO4, ZNF232, BSN, CDPF1, VAMP1, FHIP2B, C1orf198, NUP88, LYSMD4, FAAP100, PNMA2, MAPK7, DNAL4, DERL3, SLC2A11, STC2, CHD1L,
DNAJB1, MXRA7, PRDM4, DCTN6, SLPI, PSEN2, BCKDHA, YDJC, PLK3, JUN, SLCO2A1, PITHD1, ANAPC16, NOPCHAP1, ARL6IP1, RAB2B, FCF1, CPNE7, RPH3AL, KHDRBS3, CES2, POLE3, MDP1, B4GALNT3, TSPAN2,
RUNX1T1, MAF, PITPNA, AP3B2, ASIC1, FGF13, BTBD19, NIPSNAP1, RABL2B, NALCN, MECR, TNFSF13, CAPN2, DGLUCY, INPP5K, UNC119B, RAN, HSP90AA1, GNB3, RBM25, B9D1, TRIM35, LY6G6F, TTYH2, RSRC2,
UNG, APOBEC3C, FOLH1, ABHD14B, ZNF772, EXT1, RIPPLY2, DYNLT2B, PPP1R3E, ALDH6A1, MMAB, TECPR2, ZC3H14, PTGER2, TFAP4, SACK1G, CRELD2, LRRN1, MYH10, UNC5D, CNOT7, HMGCR, IDI1, PRRC1, THNSL1,
ZNF747, EME1, COX15, LDHD, MTA1, IVNS1ABP, IVD, PMM1, PRKAG1, EIF5, BCAM, EXTL3, NXN, FLT3, RIMKLB, DESI2, SHMT1, OTX2, VTI1B, CCDC25, BNIP3L, CDH15, OXCT1, ATF4, RHNO1,
SQLE, SHMT2, ENPEP, MTHFD1, TRIB1, KCNQ2, HSPA1A, TXNRD3, PHYHD1, TMEM79, TMEM268, TSPYL2, TRA2A, NDUFS2, STING1, PRKAB2, OSGEP, C12orf43, RBM14-RBM4, EIF3L, POLR2A, SMARCD1, SLC25A35, STC1, RCBTB2,
XPNPEP3, HOXA9, DCAF8, SHISA2, FSTL1, BTG1, ERMAP, WDR25, TRHDE, PHLDA1, CTSB, DRG2, ARHGAP30, TPD52L2, PPY, SRD5A1, NLRP4, POLR3D, ATXN10, VPS33A, PYGL, HSD17B8, PLPP3, ABTB3, FOXRED2,
JAG1, RERG, FAM13C, MMP16, ZSCAN18, GLI2, SOX7, LIAT1, MAPK12, LIPE, NIPSNAP2, CHAC1, COL23A1, CHMP7, ZNF395, NEFM, PGBD5, TRA2B, RAMP2, GPAM, HOXB6, EFNB1, AFF2, KLC1, BBS4,
DKC1, PITPNB, ZBTB45, DDX42, KRTAP11-1, RBMX, METTL17, IFI16, LEPROTL1, TNFRSF10B, SGCD, ARRDC4, MANEAL, CCNB1IP1, ABRAXAS1, MCPH1, PEMT, BRF1, HNRNPU, DLST, MAL2, GALP, TUSC3, SMIM10L1, FKBP10,
ARFGAP2, PTGER4, LYRM9, FOSL1, CIRBP, POLR1E, TMBIM4, LRATD1, BACC1, NEK9, CARS2, EGLN3, ADAMTS17, FLRT3, NRDE2, CTSO, SLC43A2, RTL10, UBE2G1, IARS1, C1QBP, TIMM22, ERI1, RIN3, PLBD2,
HPDL, VEGFA, SMYD4, IRS4, R3HCC1, RBM8A, HOXA5, TMEM163, SULT1A1, HOXA6, ELP3, SACK1H, PRPSAP2, RXYLT1, ZNF532, SLC37A4, MVK, RFTN1, ZNF503, MARS1, PELP1, SLC6A9, SENP3, EFEMP1, PINX1,
YWHAE, FAM120B, NHLRC1, H3-3B, SULT4A1, PBLD, PCK2, MDM2, ING1, GDAP1, FBXW8, CALCB, EIF2D, UBASH3B, MRPS25, TAF15, SARAF, SOX11, HDHD5, CXCL12, PSEN1, FDFT1, GALC, SP9, HSPA1B,
KLHDC2, HSPA9, TERT, MAP6D1, ADCK1, COL6A1, ALDH1B1, YWHAH, SLC7A5, TOM1, CAMKK2, PSMC1, BIN3, CCDC8, VIPAS39, TDP1, GLUL, TM7SF3, SPAG7, TLCD1, ADORA2B, POLR3GL, TMEM179, MPRIP, ALDH5A1,
CDH19, PITPNM2, PTK2B, SLIT3, GID4, VAMP2, NFYA, ZNF354C, FAM216A, CHTOP, PCCB, ACADVL, ASL, MEX3B, MTHFD2, ADAMTS5, SLC38A1, NOL12, ZNF880, FAM174B, RBBP7, CD99, XPO7, ARMCX2, MMRN1,
SLC25A11, GATM, UBE3B, NEK8, NT5C1B-RDH14, NFYB, ZNF326, CXorf38, GTF2H3, CNTROB, HAUS4, ZNF839, KCTD8, DERL2, NADK2, TKFC, IGFL4, ATOH1, CELSR1, MLEC, FBXL7, MOV10, PSAT1, CLN6, CNTN4,
AARS1, SPECC1, PSMD5, FAM120C, EIF5AL1, MYOM2, INTS10, DCAKD, HSPG2, ENOSF1, IFITM2, ZNF84, NELL2, NRL, CALM1, THSD7A, C1QTNF6, NT5DC3, SOX9, RNF31, IFI27L1, TSPO, INSIG1, COL2A1, PPM1F,
POLR1B, HOXC4, PNMA1, CDK5RAP3, CYB5D2, RPAIN, GRM8, ERICH1, METTL13, TNFRSF10A, PRMT6, CNIH3, SCIN, MN1, RPL4, CHODL, RPL6, PPP2R2A, NCMAP, NBPF15, CARS1, CDH11, SHPK, C12orf60, ADPGK,
ZNF551, COPS7A, CCDC192, AMOT, SH3BGRL, FLRT2, TSEN15, TUBE1, PRNP, HOXC11, DHDDS, BTBD2, M6PR, CXCL16, SPATA20, PPP1R12C, FAM86B1, SESN2, ALKBH5, TMEM143, SMC1A, EDA2R, RBM23, GSTP1, EVL,
SPRYD4, ITGAE, GABRE, NELL1, MIS12, PTCHD1, SLC24A3, MED9, C22orf39, BRD9, LRATD2, MED11, SCO1, SRSF2, ZNF268, RANBP1, EIF2B1, NHSL1, LDLR, ENO2, SFPQ, ADIPOR2, PLEKHG4B, HHIP, TVP23B,
INTS9, SPTLC2, SAMD15, LGR5, AK2, L3MBTL2, LETMD1, EPHA4, AGPAT5, STK31, ACAD10, NEFL, METTL16, UBE2C, DDIT4, DLGAP3, PEX26, ST3GAL3, LMF2, COQ6, SMG6, PLSCR3, TMED10, TRIOBP, TM7SF2,
NID2, STMN3, NME3, PIMREG, ARFGAP3, SREBF1, CLMP, BMP1, GRAMD4, SLC7A11, TMEM256, SGSM2, BTNL9, GAMT, SCD, RIMBP3B, PCM1, PSPH, PHGDH, SPON1, TTC12, CACNA1C, EAPP, LOX, HEATR6,
EIF2S3, GPCPD1, GNRH1, INPP5B, TOP3A, RNF215, COL6A2, TTC4, FAHD2B, FDXR, SIAE, CENPV, LLGL1, SCARB1, EPHA10, DTD2, NUDT3, DMTN, TSC22D3, JDP2, VAPB, SEPTIN5, ABHD11, NCOA3, FLII,
NCBP3, POLR1A, MED31, PSORS1C1, SMUG1, ZNF287, SCUBE1, TMEM229A, CDCA2, CLU, BMP2, C4A, COPS3, DPH1, LOXL2, U2AF1L4, TOMM20, NPTX2, NT5M, FKBP11

Study: GSE158834
